Gene set: LJP008 HT29 24H-PD-0325901-10
Species: Homo sapiens
Database: Enrichr library LINCS L1000 Chem Pert
Set type: genes differentially expressed after treatment with a drug or compound
Resource: https://clue.io/

Up-regulated or higher (85):
ABCG1 AKR1C3 ALDH1A1 AMACR ANOS1 AOC1 ARL6IP5 ATP6V0E1 ATP6V1A ATP6V1D BCL11A BEX1 BEX3 BLVRB C1QB CAPG CD14 CDK19 CDKN1C CERS6 CP CRYM CTSS CXCL14 DAPK1
DDX3Y DEPP1 ERBB2 ERBB3 FCGBP FGFR3 FOXO3 FOXO4 FTH1 GLUL GPX1 GRN HMOX1 HOXA5 HSPB1 KDM5D KLHL24 LXN MAFB MARCHF3 MID1 MN1 MVP NPC2 PDZK1IP1
PHYH PIK3R3 PROM1 PSPH QPCT RAB11FIP1 RETREG1 RGS1 RGS2 SAT1 SEL1L3 SELENBP1 SELENOP SLC1A1 SLC26A2 SLC26A3 SLC3A1 SLC44A4 SOD2 SQSTM1 TMEM176B TMEM59 TMSB15A TNFSF10 TPP1
TTC39A TXNIP UCP2 VAMP8 VIM WFDC2 WLS YPEL5 ZKSCAN1 ZMYM2

Down-regulated or lower (54):
TPM4, RRM2, PGAM1, ITGB5, DDX21, CCNE2, RIOX2, IARS1, A2M, TOMM34, MCM3, PYCR1, CLC, SERPINE2, CEMIP, CPE, PHLDA1, CDK1, NME1, UPP1, TGFBR2, HSP90AB1, NOP56, PRNP, SCGB2A2,
DSP, NELL2, TAF1D, HSPA8, DPH2, C1QBP, HSPD1, S100P, TGFBI, TFDP1, UBE2C, EBNA1BP2, NOLC1, FN1, PLK1, DUSP6, GINS2, CSRP1, BOP1, SRM, CCNA2, ODC1, CTPS1, INPP1, EFEMP1,
ID1, XIST, LSM5, MYC
